# CPC019 MCF7 6H-BRD-A00420644-10.0

Organism: Homo sapiens
Source: Enrichr library LINCS L1000 Chem Pert
Set type: genes differentially expressed after treatment with a drug or compound
Resource: https://clue.io/

Up-regulated or higher (67):
- ABCB6 (ATP binding cassette subfamily B member 6 (LAN blood group))
- ANKMY1 (ankyrin repeat and MYND domain containing 1)
- ANKRA2 (ankyrin repeat family A member 2)
- APOC4 (apolipoprotein C4)
- APOE (apolipoprotein E)
- ARHGDIA (Rho GDP dissociation inhibitor alpha)
- ARID1A (AT-rich interaction domain 1A)
- ASGR2 (asialoglycoprotein receptor 2)
- ATG12 (autophagy related 12)
- ATP5PO (ATP synthase peripheral stalk subunit OSCP)
- ATXN2L (ataxin 2 like)
- BHLHE40 (basic helix-loop-helix family member e40)
- BRCA2 (BRCA2 DNA repair associated)
- C5 (complement C5)
- CA4 (carbonic anhydrase 4)
- CACNG5 (calcium voltage-gated channel auxiliary subunit gamma 5)
- CCL25 (C-C motif chemokine ligand 25)
- CCR9 (C-C motif chemokine receptor 9)
- CD7 (CD7 molecule)
- CDC40 (cell division cycle 40)
- CEP135 (centrosomal protein 135)
- CEP72 (centrosomal protein 72)
- CHD8 (chromodomain helicase DNA binding protein 8)
- CHRNG (cholinergic receptor nicotinic gamma subunit)
- CLN8 (CLN8 transmembrane ER and ERGIC protein)
- DDX60 (DExD/H-box helicase 60)
- DRAM1 (DNA damage regulated autophagy modulator 1)
- ERBB3 (erb-b2 receptor tyrosine kinase 3)
- ERC2 (ELKS/RAB6-interacting/CAST family member 2)
- GSDME (gasdermin E)
- GYS1 (glycogen synthase 1)
- HDAC6 (histone deacetylase 6)
- HOMER2 (homer scaffold protein 2)
- HUS1 (HUS1 checkpoint clamp component)
- KAZALD1 (Kazal type serine peptidase inhibitor domain 1)
- PKLR (pyruvate kinase L/R)
- PLXNA1 (plexin A1)
- PODNL1 (podocan like 1)
- POLR1HASP (POLR1H antisense, pseudogene)
- PRAF2 (PRA1 domain family member 2)
- PROM1 (prominin 1)
- PTK2B (protein tyrosine kinase 2 beta)
- PTMA (prothymosin alpha)
- RECK (reversion inducing cysteine rich protein with kazal motifs)
- REG1CP (regenerating family member 1 gamma, pseudogene)
- RFPL2 (ret finger protein like 2)
- RGS5 (regulator of G protein signaling 5)
- RHOV (ras homolog family member V)
- RPL18 (ribosomal protein L18)
- SH3BP5 (SH3 domain binding protein 5)
- SIKE1 (suppressor of IKBKE 1)
- SLC22A1 (solute carrier family 22 member 1)
- SLC27A3 (solute carrier family 27 member 3)
- SLC3A2 (solute carrier family 3 member 2)
- SOX11 (SRY-box transcription factor 11)
- SSTR3 (somatostatin receptor 3)
- UBQLN2 (ubiquilin 2)
- VWA7 (von Willebrand factor A domain containing 7)
- ZNF468 (zinc finger protein 468)
- ZNF839 (zinc finger protein 839)
- ZNF84 (zinc finger protein 84)
- ZNF93 (zinc finger protein 93)
- ZNHIT1 (zinc finger HIT-type containing 1)
- ZNRF4 (zinc and ring finger 4)
- ZP2 (zona pellucida glycoprotein 2)
- ZPBP (zona pellucida binding protein)
- ZRSR2 (zinc finger CCCH-type, RNA binding motif and serine/arginine rich 2)

Down-regulated or lower (57):
ACOX1 ACTL7A AK2 ALDH9A1 ALDOA APOOL ARHGAP35 ARID3B ARID4B ATP1B1 ATXN2L ATXN7L1 BIRC5 CD163 CD80 CGA CLCNKB CLDN18 CLEC1B CLN5 COPS7B COPS8 CREM DBP DIPK2B
DSP EID1 ELK4 FBXO11 FFAR2 GNB1L GP9 GPR161 GRIN1 HMOX1 IGFALS KCNK15 LEPR LHX1 LPCAT4 LSM14A MARS1 MPP3 NPM1 NPM3 NPR2 NPR3 NRG1 NRIP3 NTRK2
NUDT21 PHC1 PREPL QKI RAB11B RRP1B ZNF451
